Gene set: PGAM5
Species: Homo sapiens
Database: Harmonizome dataset CM4AI KOLF21J CRISPRi Gene Perturbation Atlas
Description: phosphoglycerate mutase family member 5.  (NCBI Entrez Gene Database, 192111)
Set type: gene perturbation
Association: gene-gene perturbation associations by differential expression of gene A following perturbation of gene B
Measurement: gene expression by RNA-seq

Increased expression (231):
GJA9, SCNN1D, RHOJ, AMPD1, LRRK2, GJB3, SCRG1, PADI1, TMEM82, CCDC27, HES3, COX7A1, SCRT2, POLR2J2, OR10AG1, RP1L1, ENPP6, NFAM1, NEU4, GPR149, ASMT, SMPD1, H2BC12, AVPR1B, STX11,
PDZRN4, UGT1A8, RGPD4, VTN, PRICKLE4, OR52A5, CD14, ZBTB42, SLC6A3, CTRC, CX3CR1, PARP3, OR2AG2, CDH5, PLCH2, SLC5A7, ZNF662, GMFG, EPPIN, MSC, SULT1A2, DSG3, SHCBP1L, CSTL1, GPR21,
ELSPBP1, ADGB, SGPP2, OR10A4, TNFSF15, CXCL2, KRT23, SLC35G5, TRPV6, NUGGC, COL19A1, LOC107986837, SERPINA1, GPR37L1, LY6H, CSAG1, GPR85, CFAP99, ARMC12, CAPN8, C6, OR6F1, PLCZ1, FMOD, CSNK2A2IP,
SPMIP11, VCF1, OOSP4A, LOC124903233, H2BW2, PLAAT4, ASDURF, LTB4R2, SASH3, SBSN, TUBA3D, ARL5C, PRB4, APOBEC4, FAM3D, USH1G, SLC22A11, SLC22A14, SYCP2, CCDC13, EDAR, GHSR, ATP2B3, S100G, CDKN2C,
CDSN, SPDYC, INSRR, TBX5, TLR6, HPR, HNF4A, OR3A1, GLOD5, SMIM23, EMX2, WFDC6, WFDC9, CALHM3, GLT1D1, CLEC4G, HUS1B, RSPH10B, LYG1, DQX1, KRT17, TBPL2, OR9Q1, FBXO39, MYF6,
MRLN, EDN3, CLDN34, GOLGA8N, HCRT, LMOD2, COX7B2, CDH17, DLX3, HIGD2A, CYP2D6, IGIP, KLHL12, GPR150, GPR142, SERPINB3, PLA2G2C, GSTA2, LSMEM1, VWA3B, PPP1R14C, HRCT1, ITGA8, C8orf89, FAM135B,
ITGB2, SLC4A1, ARL13A, CRYBA1, MB, PDCD1, C8orf74, ANXA2R, NFE2, TSSK1B, NRGN, KIAA1755, NEUROD4, ASCL3, SDSL, CCDC83, FGF6, CNOT6L, TMCO5A, TSHZ1, CPLX3, PRR22, UBASH3B, FAM9B, DNAH2,
LHB, PSMA8, ACKR3, DMTN, TBC1D26, LGALS4, PSORS1C2, HHIPL2, GPBAR1, CD8A, MAGEA12, TSKS, MEX3B, JPH2, HSPB8, ACVR1B, GNS, KIF3C, BAIAP3, LRRD1, KANK1, BAG1, ALDH3B1, KCNJ9, SERPINA10,
FMO4, VN1R1, HAUS7, FTH1, C11orf68, FAM78A, PHIP, TRAF3IP2, DXO, ROBO2, SASH1, NES, VSNL1, PNRC2, SV2B, CCR5AS, UBN1, POFUT1, LZTFL1, HSBP1, BAIAP2L2, CAMTA2, PPIL4, EEF2KMT, ATN1,
MRPS7, SIRT5, D2HGDH, RBM41, HP1BP3, CEBPZOS

Decreased expression (94):
- SCN4B (sodium voltage-gated channel beta subunit 4)
- BMP2 (bone morphogenetic protein 2)
- LINGO3 (leucine rich repeat and Ig domain containing 3)
- GAPDHS (glyceraldehyde-3-phosphate dehydrogenase, spermatogenic)
- SLC5A5 (solute carrier family 5 member 5)
- ATP6V0D2 (ATPase H+ transporting V0 subunit d2)
- TBX20 (T-box transcription factor 20)
- DRICH1 (aspartate rich 1)
- EDEM2 (ER degradation enhancing alpha-mannosidase like protein 2)
- PTGER3 (prostaglandin E receptor 3)
- DKK2 (dickkopf Wnt signaling pathway inhibitor 2)
- CD68 (CD68 molecule)
- S100A2 (S100 calcium binding protein A2)
- HIGD1C (HIG1 hypoxia inducible domain family member 1C)
- HES7 (hes family bHLH transcription factor 7)
- TLDC2 (TBC/LysM-associated domain containing 2)
- PABPC1L2A (poly(A) binding protein cytoplasmic 1 like 2A)
- GDF5 (growth differentiation factor 5)
- KRT80 (keratin 80)
- GOLGA8R (golgin A8 family member R)
- ADRA2A (adrenoceptor alpha 2A)
- TM4SF19 (transmembrane 4 L six family member 19)
- GNMT (glycine N-methyltransferase)
- TERB1 (telomere repeat binding bouquet formation protein 1)
- GSDMA (gasdermin A)
- TPPP2 (tubulin polymerization promoting protein family member 2)
- GABRR1 (gamma-aminobutyric acid type A receptor subunit rho1)
- LCN2 (lipocalin 2)
- ABCC8 (ATP binding cassette subfamily C member 8)
- OTOF (otoferlin)
- SMIM24 (small integral membrane protein 24)
- LGR6 (leucine rich repeat containing G protein-coupled receptor 6)
- BLOC1S3 (biogenesis of lysosomal organelles complex 1 subunit 3)
- GOT1 (glutamic-oxaloacetic transaminase 1)
- TBL2 (transducin beta like 2)
- PPP4R3B (protein phosphatase 4 regulatory subunit 3B)
- CLPSL1 (colipase like 1)
- SEC24D (SEC24 homolog D, COPII component)
- GNGT1 (G protein subunit gamma transducin 1)
- STPG4 (sperm-tail PG-rich repeat containing 4)
- CNOT6 (CCR4-NOT transcription complex subunit 6)
- SDF2 (stromal cell derived factor 2)
- PHOSPHO2 (phosphatase, orphan 2)
- MICU2 (mitochondrial calcium uptake 2)
- CENPU (centromere protein U)
- SLFN12 (schlafen family member 12)
- MTERF1 (mitochondrial transcription termination factor 1)
- UBR1 (ubiquitin protein ligase E3 component n-recognin 1)
- PRSS53 (serine protease 53)
- RARRES2 (retinoic acid receptor responder 2)
- PSMA6 (proteasome 20S subunit alpha 6)
- FAM222B (family with sequence similarity 222 member B)
- SMIM13 (small integral membrane protein 13)
- SLIT1 (slit guidance ligand 1)
- GAGE10 (G antigen 10)
- EFCAB6 (EF-hand calcium binding domain 6)
- TP53TG5 (TP53 target 5)
- TMC7 (transmembrane channel like 7)
- CDC25A (cell division cycle 25A)
- UFL1 (UFM1 specific ligase 1)
- BAG5 (BAG cochaperone 5)
- FARSB (phenylalanyl-tRNA synthetase subunit beta)
- CDIPT (CDP-diacylglycerol--inositol 3-phosphatidyltransferase)
- SNX12 (sorting nexin 12)
- OXR1 (oxidation resistance 1)
- CLDN20 (claudin 20)
- POLR3E (RNA polymerase III subunit E)
- SOX10 (SRY-box transcription factor 10)
- GIP (gastric inhibitory polypeptide)
- CCDC39 (coiled-coil domain 39 molecular ruler complex subunit)
- PLD3 (phospholipase D family member 3)
- MPZ (myelin protein zero)
- TMEM170A (transmembrane protein 170A)
- FAF1 (Fas associated factor 1)
- WASHC3 (WASH complex subunit 3)
- SLC5A3 (solute carrier family 5 member 3)
- PRMT6 (protein arginine methyltransferase 6)
- ALG13 (ALG13 UDP-N-acetylglucosaminyltransferase subunit)
- CAPN12 (calpain 12)
- CMC1 (C-X9-C motif containing 1)
- ZNF124 (zinc finger protein 124)
- SPMIP2 (sperm microtubule inner protein 2)
- SEC16A (SEC16 homolog A, endoplasmic reticulum export factor)
- RPSA2 (ribosomal protein SA 2)
- NICOL1 (NELL2 interacting cell ontogeny regulator 1)
- CHODL (chondrolectin)
- MICALL2 (MICAL like 2)
- LAMA4 (laminin subunit alpha 4)
- CDNF (cerebral dopamine neurotrophic factor)
- CATSPERQ (catsper channel auxiliary subunit theta)
- TCAF1 (TRPM8 channel associated factor 1)
- CRIPTO3 (cripto, EGF-CFC family member 3)
- SPSB2 (splA/ryanodine receptor domain and SOCS box containing 2)
- BOLA2B (bolA family member 2B)
